# CPC011 PC3 24H-artesunate-10.0

Organism: Homo sapiens
Source: Enrichr library LINCS L1000 Chem Pert
Set type: genes differentially expressed after treatment with a drug or compound
Resource: https://clue.io/

Up-regulated or higher (82):
ADCY2 ADH5 ADRA2A ADRA2B AKR1C2 AKT1 ANP32A APEH APOE ARHGEF3 ASAP2 ASRGL1 ATF1 BCL2L14 BDH2 C11ORF48 C2CD5 C5 CA14 CBLL1 CCHCR1 CCL25 CD207 CDH3 CDHR1
CDKN2D CEP72 CEP76 CIRBP CNMD CNTN1 COL8A2 CPD CROCC CYP2W1 DBH DCAF10 DDX31 DLEC1 DNAH9 DRD2 EDA EMC7 EMX1 ENDOU ENTREP3 EPB41L1 EPOR ERLIN1 ETV2
FBXL12 FBXO9 FOXRED2 GRID2 GRIK1 HEMK1 HLF HNF4G HNRNPH3 HSD17B11 JPT2 JUN KIF2C MAIP1 MNAT1 NOP14-AS1 NOSIP NTRK2 PAX4 PHKB PTK2B RBM15B RENBP RPA2 RRP8
SLC27A3 SNCA TAF6 TNFAIP8 UBE2C UBQLN2 UNC93B1

Down-regulated or lower (67):
ACTR5, ADGRE3, AGER, AMD1, AMH, ANKRA2, ANKRD2, ARAP3, ARHGAP33, ARL1, ATP6V1D, ATRX, BAD, BAHD1, BCAR3, BMP7, BTBD7, C2CD2, CASK, CCNK, CDC16, CDC5L, CENPC, CHRNA4, CLDN11,
CNOT4, COL5A1, COX5B, CRYBB1, CRYZ, DDX3X, DNAJC9, EED, EIF4EBP1, EIF5A, EML3, EVA1B, FERMT2, FLAD1, FMO5, FOLH1, FXYD3, GPX7, GRN, GUCY1A2, HADHA, HBB, HNRNPH2, HSPH1, IARS2,
IKBKE, LAMA3, LYRM1, MACF1, MAPKAPK2, MBTPS1, OXCT1, PHGDH, PMS2P5, PTK2, RECK, SACK1E, SPAG7, ST6GALNAC2, STAT5B, TGFBR2, ZDHHC6
